Perturbed factor: SATB1 (DataSet_03_229)
Species: Homo sapiens
Database: KnockTF
Method: differential expression after knockdown or knockout of a transcription factor or cofactor; direction is not given

Most changed genes, in the source's order (500):
CFL1, SATB1, EIF5A, HSP90AA1, TPI1, YWHAG, IRF8, CCL3L1, TPM4, CCL3, RPL14, RBBP4, PABPN1, EIF3M, DHX15, HSPA6, ATF4, SMS, RPL7L1, CNBP, ELOVL5, TECR, TMEM123, NPM1, EIF4E,
NUS1, NOLC1, TIMM23, G0S2, DLD, EIF4B, PCNA, MRPL9, HMGB2, HNRNPA2B1, RPL18A, RPLP0, PSMD4, RNPS1, PTMA, PABPC4, RAC2, RAP1A, NUCLEOLIN, NUP153, HMGA1, CD82, FH, ETF1, VDAC1,
CDC5L, ME2, TSPO, MYO1G, HNRNPA3, KPNA2, CDK4, IFITM2, TOP1, TPT1, E2F4, PGAM1, R3HDM1, RPL12, RANBP1, UBE2S, HSP90B1, IL6, LMNB1, DAZAP2, PDCD1, RNF145, RPL8, GLO1, PTGES3,
RPL10A, PRKDC, GPAA1, ABCD3, MTPN, DDX3X, MCM4, CDV3, TP53BP2, EIF4H, CAPZA2, SLC25A3, LPIN2, RAD21, MRPS27, DDX5, NUDT4, CCL4, KLHL6, PIP5K1A, F5, UBAC2, H2AZ1, CMTM6, HNRNPH1,
TNFSF8, TSNAX, ARCN1, ACTG1, AIRIM, PIGW, OSTC, TSR1, DGKZ, RPL15, METAP2, ARL6IP1, CAPRIN1, RAB38, RPL18, DDIT4, BRI3BP, SS18, DOCK10, UGP2, CCNC, LEF1, CLINT1, TOMM20, CSNK2A1,
RPS15, UTP18, CHUK, SERP1, GNA13, PDIA3, ALDH18A1, TNFSF14, OVCA2, IL2RA, UHRF1, HNRNPR, EIF2A, SF3A2, AFTPH, PGD, XRN2, S100A4, SUMF2, TAF9, SF3B1, GATAD2B, CTR9, USP18, AGPAT5,
TRAF4, RPL30, EEF1A1, TAF7, VIM, ASNS, ETFA, MORF4L2, NAP1L1, SLC39A8, CAPZB, SBDS, ATN1, TSC22D2, MED6, AURKB, MRPL50, RBM26, CSF2, PRC1, GCH1, CD69, CHPF, RPS17, LRRC59,
RPS3, REL, RSL1D1, ARPC4, NFIL3, MRPL51, ENDOD1, DYNLRB1, CDK8, KDELR1, PGM1, PTPN11, ELL2, CENPK, UBE2V2, LUC7L3, SEC24D, MRPL39, TNIP3, GOLPH3, BST2, IL3, PPID, HSPA1A, B4GALT5,
NDFIP2, IL12RB2, ITGAL, PSPC1, PSME2, APIP, EGR1, IPO7, HERPUD1, SLC39A10, ACTL6A, TAF2, SRSF10, PSMD2, MRPL19, BIRC5, ESF1, EIF5, DNAJA1, IK, PHTF2, AMZ2, TUBE1, RPL17, RPS6KA3,
SQLE, EBP, OAT, DCAF13, UBE2A, PGM2, NBN, PCBP2, STARD3NL, SCD, PABPC3, DENR, ST6GAL1, ADD3, PAXIP1, KARS1, ETS1, CHEK1, ZBTB7A, POLR2B, BCL7B, RAP1B, NUP160, ARFGAP3, FOXJ3,
ACLY, PAICS, BMI1, PSMA4, ALKBH5, DDX46, TESC, KIDINS220, GPBP1, IFRD1, GPN3, DHX36, C6orf62, DDX47, PDCD7, TARS1, CBX1, GTF2H2, AASDHPPT, TRIM27, NFKB2, CGGBP1, PPIL1, MBNL1, SLC27A2,
KIF11, RBM7, EEF2, UTP23, METAP1, HSPD1, SMC3, HPRT1, IPO9, COX7A2L, RPS11, RCN1, ACTR2, STX10, DPP7, FASN, KRTAP11-1, SEMA4A, TOPBP1, MAL, TCF12, PABPC1, MEAF6, PPM1K, IRF2BP2,
C8orf33, HMOX1, PDCL3, STAG2, HSPA8, STK17B, FZD6, IKZF1, SRCAP, RFC2, BACH2, TRMT61A, NAF1, GNAS, ALG5, HAUS1, ITM2B, WHR1, CORO1A, REPS1, SERPINE2, CDK11B, FSIP2, DYNC2I2, NUDT1,
TRAPPC1, RNF220, COPS2, UPF3B, PRKAR1A, TRPM7, NRAS, TTPAL, ARMC10, TLN1, ISOC1, COPS7A, ATP2C1, TOR3A, CD46, UPRT, SAFB, AGFG1, MAD2L1, ZNF267, NCOA3, SEPTIN6, SENP6, KCTD20, SLC25A5,
CTNNA1, LCP2, MRPL3, RHOH, PUM1, REXO1, LARP7, IFRD2, RAB1A, ZNF593, HSPA1B, EIF4EBP2, XIRP1, RAB34, TNFAIP3, SEH1L, TCP1, SNRPB2, CRY1, UBE2G1, MAF1, RAP2A, ARFGEF1, FEN1, BNIP1,
DLST, SNRPN, BRD7, GNPTAB, CCT5, BTBD1, DHX29, CAB39, PI4K2B, GGA1, RFWD3, FAM107B, ORC1, LTN1, EIF4G2, RAD54L2, CDC42SE1, TMED2, RPL7, SLC38A2, IFI16, DCK, CD3G, NONO, EIF3J,
AZIN1, ASCC3, SHOC2, OSTF1, PLEKHJ1, NPM3, KRTCAP2, CABLES1, ZNF428, IGSF8, NOAZFP, ACTR10, ECSIT, CAPNS1, CCDC117, SRP19, ERH, ZWILCH, CHORDC1, FAF1, SASH3, GADD45A, SELENOT, MCFD2, CYP51A1,
PTPN1, ATP11B, SETD1B, GTF2H4, FIP1L1, SLC4A2, RRM2, CTNNAL1, CTCF, ZC3H7A, LRRC8D, TRO, ARF5, RRP7A, NCAPD2, B3GAT3, USP8, GOLM2, GIMAP2, INSM1, UXS1, MRFAP1, PNN, PYROXD1, ATG4B,
NME4, HLA-E, RANBP9, AIDA, IL7R, ACTR3, GAL3ST4, INO80E, DIABLO, DCTN1, SKIC3, MBD1, MT1M, TCEAL1, ITPR1, NUDT15, BECN1, GPR171, AMD1, RRS1, KIF2C, LCMT2, DLGAP5, SAMD4B, BANF1,
KPNA3, OGFOD1, XPOT, RCAN1, SAMD1, PTTG1, JMJD8, EIF4A1, UBXN7, FKBP8, ZFAND5, ATXN10, TMED10, PHF5A, CLTC, CLN6, POLR3K, PHAX, MRPL44, XRCC5, AP1S1, ATAD3B, CCNG1, MAGEF1, DOT1L
